Organism: Homo sapiens
Source: CM4AI KOLF21J CRISPRi Gene Perturbation Atlas, Harmonizome

Up-regulated genes (321):
IFT38, LPAR6, TIGD2, BLNK, OAS3, KIF25, NME5, DNAJC5G, SCX, SCTR, PROX1, JADE2, DCLK3, SREBF2, URGCP, TTC36, TNC, CD248, LCN10, SIRT4, UPK1B, BHLHE41, NCKAP1, SAXO5, DPP6,
XIRP2, ERV3-1, GJA9, LOC122455340, CPXM2, GAB3, OOSP1, NACAD, C19orf38, SETD7, CNEP1R1, RASAL1, ADGB, SCML1, KCNJ11, AURKC, THSD1, SLC44A2, PLA2G2A, GPR18, KCNK17, CFAP144, HSD17B1, ZNF883, ALAS1,
TAGLN, BSPRY, CILP2, PDZD7, ELMOD1, RLN1, MTMR11, BCL7C, C17orf78, TDRD1, CALU, NRROS, ALOX15B, PMP2, WDR17, HGFAC, HIP1R, PHF24, CHRFAM7A, NLRP1, THEMIS2, SERPINB9, ZNF221, P4HTM, SAXO1,
SLC6A2, RNF207, GAL3ST1, PIK3C2G, CRB1, OR52K1, SEMA4F, IRX3, SLCO1B1, CCDC200, P2RX7, AMN, ZBTB12, VAPA, ZNF266, ARL14EPL, IGSF10, ZBTB22, IZUMO3, CCDC198, DPYSL4, C2orf92, PXT1, DHRS2, MYZAP,
THUMPD3, LCN2, FAM216B, PARD3B, THAP10, HBEGF, ITIH6, LIMS2, MEIG1, PLA2G4E, ACTA2, BBS9, PEX12, ADGRD1, POMC, ARMC5, FITM2, ABRAXAS1, ZNF599, CEACAM8, C4orf50, RSPH1, NHLH2, RPS6KA4, TEX12,
ICOSLG, KPNA7, MYLK3, GDPD3, TMEM196, CPTP, RHD, GNGT2, CUBN, RASL11A, CNTD1, GUCY1B1, GJC3, COL4A1, LSMEM2, ADORA1, RDH12, INHA, SPINT4, ABLIM3, SLC5A12, GNRHR, ELAVL3, CRYBA1, KCNJ14,
WDR47, ENPP6, SNTG2, MYMK, SUSD2, MAP3K7, FMO2, DIABLO, GPD1L, ZFP57, EMILIN3, CRISPLD2, AKR1D1, KCNT2, TMEM164, CYB561D1, TIMM17B, DQX1, FOXP2, PTGR3, PEX11A, CNR1, PRKG2, LMOD3, GSTT2,
NOS3, DNAH9, ZNF547, ZNF25, LGALS14, GBX1, ZNF578, KCNH1, KHNYN, IAPP, ODAD4, ZNF628, SGK2, CORO7, GFAP, CCDC170, PCDHA2, HARBI1, PCDHGB1, HSD17B8, NAPSA, PLP2, RAI2, MMS22L, ULK3,
PHACTR2, KCNS1, MYH3, TBATA, MTTP, CDH12, CFAP157, ZCWPW1, ZNF572, PCDHB14, PIWIL3, CDC14B, TUBA8, ANKDD1B, KCNU1, HTR1A, LRRC10B, CIMAP2, MUC16, CNGA4, FLT3, FAT2, GRHL1, TBCE, HOGA1,
CHST1, SP8, FCGR2A, PPARG, PTPMT1, KIAA0513, ADRA1D, UPP2, SLC26A4, CARNS1, LAMP3, GPR101, ARID5A, KCNMB1, SVEP1, CLCNKA, UCMA, OTUD7B, NXPH4, SLC2A5, SEMA3G, FMNL1, ARHGEF6, ZFP28, PCNX3,
ATP12A, AHNAK2, CBFA2T3, LRRC38, GREM1, PLA1A, GPR150, FGF14, ZNF862, ZAR1L, GSG1L, PABPC4L, EFHB, DLX4, COL9A2, PCDHA6, OR52I2, L3MBTL1, NRN1, BTNL2, ENTREP1, BST1, BMP10, TSPAN2, PAQR5,
CD96, C1orf116, ZNF311, SLC26A3, EXOC4, REC114, LIME1, WFDC5, WIF1, PDZRN4, FAM186B, ABO, TMEM79, PSMG2, TTF1, HPGDS, LGALS4, CIART, KIRREL2, ADRA2B, HEMK2, HNRNPH2, AKAP14, SLC5A11, ZDHHC24,
DACT2, PLN, TMEM221, ARL13A, FAM167A, HSPA12B, MESP2, DKK2, CELSR1, VAV3, EHBP1, USF1, TNNI3K, REEP6, CCDC196, GABBR2, SPG21, EHBP1L1, LDB3, CRYBB1, GLYCTK

Silenced gene: ACTR1A
